Organism: Homo sapiens
Source: KnockTF
Method: differential expression after knockdown or knockout of a transcription factor or cofactor; direction is not given

Most changed genes, in the source's order (500):
FAM41C, TSNAXIP1, LCN12, DDI2, ALDH3B2, ANKRD18A, SAMD3, VWF, ZBTB16, TFPI2, NLRP7, TMEM229B, CD36, ACTC1, HTR4, TTC39C, ABCC6P1, CHRDL2, ASB2, RGR, SNORA40, RAPGEF4, CRIP1, AQP7, CHGB,
PTGER4, MGLL, TMEM212, FBXO16, FHOD3, SPTBN5, TREML4, SHBG, CP, BMP7, KLK14, FOLR3, DNAI1, CDK5R2, ENPP6, UGT1A6, OVCH2, FOXE3, DTNA, LHB, P4HA3, ARHGEF10L, HNF1A, PDE1C, ZSCAN1,
ALKAL2, ZNF503, AFAP1L2, ANO2, LOC440700, SCGN, MOGAT3, PLD4, ARHGEF4, CRHR1, RPL13AP20, RASAL3, HPR, HAL, CRTAC1, DUSP6, KRT27, LGSN, DBIL5P2, SOX30, ZNF532, ADAMTS2, PITX3, CYP27A1, ZMYND15,
MN1, HBM, OR4E2, POU5F2, LINC02393, HLA-L, DGKI, PGM1, CNTN4, IL24, TMIGD2, NPR1, C11orf16, IDO2, UGT1A10, SSX4B, CHRNB4, ANO1, SLC5A11, CYP4F12, PHOSPHO1, TIMP2, PTN, VAX2, TCP11,
TMC1, SERPINF2, ZNF667, FOXD4L5, NKD1, EYA2, SUSD4, SUSD5, EPS8L3, RNF144B, NCAN, TBX2, HOXC11, F2RL1, MMP10, KRT86, SELP, TRIM60, BGN, SORCS2, C6orf141, GBP7, AMELX, WWTR1, FOLR2,
ABLIM1, OVOL2, PGAM2, GLTPD2, ARMH1, PYY2, LCN6, GPR18, SNTG2, ACTL6B, DDC, P2RX3, PRODH2, MIA, ST3GAL6, SEMA3C, TECTA, C9, IGFBP2, ABCG2, PPP1R1B, IL1RN, UNC45B, KCNH1, GLRA1,
C9orf43, SYNPO2L, DOK7, ASB18, CACNB4, FAM110C, SLC35F1, HOTAIR, UGT1A8, OR13A1, ADARB2, HLF, NOTCH2, CALHM3, SEMA5B, NPNT, CDHR4, GHR, FFAR2, LYNX1, ZSCAN5B, CDKL4, CFAP96, PON3, SAG,
IL17RD, NIBAN3, TBC1D3C, CBLN1, PTPN14, GPR84, TLR9, KLK4, PRDM6, ARHGAP10, TCL1A, SLC6A2, LIM2, TULP1, CD2, A4GNT, HIF3A, OLFM1, ALDOB, ADAD2, GATA6, ABCA12, C16orf89, CXXC4, PXT1,
CFAP65, KCNK4, PCLO, DLGAP2, OR2A7, SCG5, PARVG, DGKG, HSD17B7P2, GRP, FHIP1A, CLDN22, PLPP1, ACOX2, ZP1, LRFN3, COX7A1, SLC17A9, RASD1, UBASH3B, ABCG4, TMEM63C, BARX2, ACOXL, PRTG,
MCF2L, TNFAIP6, TNFRSF11A, CCR9, KRT3, SIGLEC15, TRIM40, CRIPTO, HCG9, CXADR, MYADML, SLC14A1, TMEM184A, MEFV, FLVCR2, RAMP1, ALPK2, C12orf75, SYT1, DCN, GNAT2, IGFL4, OMP, ABCB1, CIDEC,
CDH1, PTPN3, TGM5, ANXA13, NPR3, POM121L9P, HOXD13, NXNL2, FUT5, ANGPTL3, MTUS2, SAA2, PAQR5, SERPINA10, SIK1, BEST4, PLAC8, DDX4, ITGAD, TFF1, CIMAP2, CLDN3, CA4, SIGLEC7, MYO7B,
HS6ST2, LINC02915, GJD4, GPC5, SLC17A8, SPATA13, NLRP9, SLC38A3, SFTA2, COL4A6, PSORS1C1, CPLX3, PAPOLB, CALR3, CCL3L3, ADAM32, TRIM39-RPP21, RHEX, H2BC1, FZD3, TIMP4, SERPINA1, SYNE1, CHRNE, RASAL1,
GPR174, ESYT3, KLHDC8A, SNHG28, FOXD1, MB, BSN, RNF125, PRR25, NBEA, SERF1A, CCDC85A, EFNB3, APOA4, SLC5A9, ZNF827, FAT3, SCARA5, VMO1, TRIML1, KANK3, GJA4, ELAVL3, AKR1B10, FGD3,
PRSS36, TMEM207, DTX4, TNN, OR4F21, ALB, AMN, TNFSF13B, CYP2A7, GATA3, CADPS, CA7, SLC26A5, LRRC19, IFITM5, CEACAM16, OGN, PDLIM3, JAML, DPYSL4, LAMA3, CHI3L2, CRB1, FRMD6, EPHA4,
MBP, CAMK2N2, CLCNKA, IL12RB1, SEMA3E, PDE6B, FAM78B, BCAR4, WNT11, NECTIN4, PRKCG, LINC03124, ZBTB32, TNIP3, COL23A1, NAV3, AFM, KCNK2, NKAIN1, CABP7, VIPR1, PRG4, AMPD1, PLPPR4, MUC5B,
C4BPB, AMOT, MYO1B, MYO5C, CA6, CHI3L1, SCN7A, LRRC49, CHRNA1, FNDC7, A1CF, GRIK4, MMP3, RSPH10B, GDF6, NMNAT2, PKD1L1, ABCG1, LINC01600, ABCA1, ZNF610, GIMAP8, UGT2B7, PLEKHG5, HAP1,
TDRD12, RBM44, FAM187B, ADIPOQ, NCF1B, SLC35D3, TMEM121B, MRGPRE, LIPI, MYBPC1, CHRNG, ZFP28, TMEM132E-DT, OR1F2P, VGLL3, RTL5, VENTXP1, LHX1, ADRA2B, TMEM221, USP13, LSP1, SLC26A7, IGFBP3, C7orf33,
CFAP73, CLDN14, SGMS2, MAB21L4, DPYD, SCNN1A, NEO1, PTP4A1, PDGFRL, USHBP1, NTRK3, LOC653712, PRDM16, CAMK2B, LIPA, IRX4, RNF112, AFF3, SH3RF2, PCDH18, PNMA2, ULK2, ARHGEF5, HCK, EFNB2,
SDK1, PROK2, PITX2, GGT6, PLN, CAPN8, IRGM, GDF10, DUOXA1, TBX3, DDAH1, XKR9, NEU4, DNAH9, SEZ6, RGS11, SUSD2, JAG1, RRN3P2, FBP2, TMEFF2, NLGN4X, DNAJC5G, MAMDC2, GSDMA,
ARHGEF37, KLHL33, TAS2R40, CCDC13, EPS8, KLHL10, SYS1-DBNDD2, MYRF-AS1, MAGED4B, EDA2R, PROK1, SCN3B, H1-0, NEBL, HLA-A, H2AC16, FXYD4, EGOT, LOC730102, GARIN1B, PPP1R14D, TYRP1, INPP4B, DRD2, DMP1

Perturbed factor: LMNB2 (DataSet_02_191)
